Organism: Homo sapiens
Source: Enrichr library LINCS L1000 Chem Pert Consensus Sigs
Set type: genes differentially expressed after treatment with a drug or compound
Resource: https://maayanlab.cloud/sigcom-lincs/#/Download

Up-regulated or higher (248):
LRP4, FRMD4B, ME3, AHNAK2, IFI16, GPX3, ADAMTS1, NR2F2, EPYC, COBL, LIMCH1, UCHL3, KLK6, SNAP23, TOX3, GLI2, MICU2, ID4, CHI3L1, GALNT6, SOX9, SERPINA3, PXDC1, C1R, GALNT7,
LIMS1, SOBP, PURA, MT1M, RHOB, SCEL, SLC22A3, RGS2, TCEAL2, FCGR2B, DPYSL2, LUM, ICAM2, WT1, ARMCX2, ATP9A, CCL18, MYO5C, CTSH, C1QB, NR3C1, GRB2, SNX5, QKI, LMO3,
PCP4, FANCL, SERPINF1, MYH11, HEXB, BICC1, NDRG3, SRGN, KLK8, CXCL9, WFDC2, ALOX5, NOX1, SCARA3, KRT23, LHFPL2, PSD3, CYP39A1, BPIFA1, HLA-DPB1, PRKACB, ELOVL5, HAS1, KIF16B, LIF,
CMTM6, HDGFL3, C1QA, RAD51C, AKAP12, CLGN, CCN6, PLA2G2A, GSPT2, DMD, FLG, ST3GAL5, FUCA1, BCAM, PCGF2, RUBCNL, CRNKL1, SRPX, HSPA2, MT1HL1, CHCHD7, NEK7, HSPH1, PAX8, ALCAM,
LAMA4, PDGFRA, WWTR1, BASP1, GATA6, LPXN, RPS27L, TSPAN8, RRBP1, CADM1, PANK2, REEP5, SIGLEC1, EHBP1, PLSCR4, GIPC1, CST6, CST3, ACSL3, ARG2, TGM2, ALDH2, SNRPB, FABP5, CDS2,
SYNJ2, TNFSF10, FARP1, TFPI2, DPYD, SSBP2, LXN, CTBP2, CTSK, TRAPPC3, DDX42, N4BP2L2, HLA-DMB, SERPING1, QPCT, LGALS3BP, ALOX15B, RGS1, CRLF1, C2, CACNA1D, PACSIN2, MT1F, ETV4, ABCA8,
CD14, CHL1, TM4SF1, ARHGEF10, PRUNE2, VSIG4, MARCO, HP, MT1H, GNPTAB, CHMP4A, DLC1, TESC, CDKN2C, SNX7, CNN3, NPC1, EPHB2, OSBPL3, KCTD14, SLC43A3, ALDH1A3, CP, PCNA, CXCL13,
TGFBI, NNMT, RFTN1, DHCR24, MTUS1, SGK1, GPNMB, CTNND1, RARRES1, C1S, HOXB13, SMCO4, CCN2, MOXD1, DCN, FAM171A1, RGS13, DYNLL1, PRKCQ, SCUBE2, MS4A6A, FOSB, SCD, RELN, MAST4,
CD163, ANXA3, ABCC4, APOC1, IGFBP1, CSRP1, MCAM, MT2A, DAPK1, CLIC4, SORBS3, STX7, KDELR3, NMU, NUPR1, IL1R1, SLC12A2, LYPD1, GTF2IRD1, DEGS1, CPB1, USP6NL, HLA-DPA1, SLC44A4, RCBTB2,
MFNG, PARD3, COCH, ACAT2, SPHK1, KCTD12, TSPAN4, HSPA6, HLA-DQB2, KLHL21, PMP22, PROCR, APOD, TIMP3, HLA-DQB1, CHN2, MT1E, MT1G, RNF43, PLOD2, TMSB15A, COL9A3, CANT1

Down-regulated or lower (248):
ABCB6, ABCG2, ACTB, ADM, AHSP, AKAP7, AKR1C1, AKR1C2, AKR1C3, AKR7A2, ALAS2, ALDH5A1, ALDOB, ANPEP, ANXA6, APOB, AQP1, AREG, ASNS, ASS1, ATG3, ATP8B4, ATRX, AZU1, BEX1,
BPGM, BSG, CA2, CAMK2N1, CCL2, CCN3, CD36, CD44, CD99, CDC42SE1, CDC45, CDH1, CDHR5, CEACAM7, CEACAM8, CFD, CKB, CKS1B, CLC, CLDND1, CLIC3, CNOT8, COL1A2, COL21A1, COL4A5,
COL5A2, CRABP2, CRYBG1, CSRP2, CTNNA2, CTSE, CTSG, CTSV, CX3CL1, CX3CR1, CXCL8, CYP26A1, CYTIP, DAZAP2, DKK1, DLK1, ECH1, EDNRA, EFHD1, ELANE, ELP5, EPB42, EPHA3, ERMP1, ERP44,
F12, FBN2, FBP1, FBXW2, FEZ1, FGF13, FGFBP1, FGFR3, FLNA, FNBP1, FRZB, G6PD, GABRP, GATM, GCLC, GLE1, GLG1, GLUD1, GLUL, GOLT1B, GPI, GPM6B, GPR18, GREM1, GSTA1,
GSTM3, GSTZ1, HBB, HBD, HILPDA, HMBS, HOXC10, HOXC6, HSD17B2, HSPB8, IFI44L, IFIT1, IFNGR1, IGF2BP3, IL1RN, INAVA, ISCA1, ITGAM, IVNS1ABP, JARID2, KAT6B, KLF11, KLHDC2, KRT13, KRT5,
KYNU, LAGE3, LPCAT1, LRRC17, LRRN3, LTF, LYST, MAGEA1, MAGEA12, MAGEA3, MAGEA6, MKRN1, MPO, MS4A3, MSL2, MXI1, MYL4, NCK1, NELL2, NETO2, NFATC3, NHERF1, NIPSNAP1, NKX2-2, NMD3,
NMRK1, NOTCH3, NPTXR, NTRK2, NXT2, OLFM1, OLFM4, OSR2, PADI2, PBLD, PBX1, PCBP2, PCOLCE2, PDIA4, PDZK1IP1, PGD, PLAC8, PLS3, PODXL, POLE3, PPBP, PRDX2, PRKAG2, PROM1, PRPF4,
PRR5, PRTN3, PSAT1, PSMD5, PTGER3, PTPRZ1, QPRT, RAB11FIP1, RBKS, RBM34, RCAN2, REG1A, RGS5, RHCG, RIDA, RNASE2, RNASE3, RNF10, RNF125, RPA3, RREB1, S100A14, S100A2, S100A7, S100A8,
S100A9, S100P, SAR1A, SCG3, SELL, SERPINB2, SERPINE2, SERPINI1, SET, SHC1, SI, SLC16A1, SLC16A6, SLC4A1, SLC5A6, SLC6A8, SLC7A5, SNAP25, SORD, SPINK1, SPRR3, SRD5A1, SSR4, STC1, SYT1,
TATDN2, TCN1, TENT5C, THY1, TMEM38B, TNFAIP6, TNIP1, TPBG, TRAPPC6A, TRIM16, TSKU, TUBB2A, UBAC1, UPK1A, VAMP7, VCPKMT, VTCN1, WNT5A, XPOT, ZDHHC11, ZIC1, ZNF586, ZNF652

Set: Pimethixene
